# DKKL1

Organism: Homo sapiens
Source: CM4AI KOLF21J CRISPRi Gene Perturbation Atlas, Harmonizome

Up-regulated genes (264):
RGL4, OGDHL, PNLDC1, TBX3, DNAJC11, ADAMTSL5, TFIP11, SECTM1, RIOX1, LRRC38, OSBPL10, HAPLN2, CACNG2, POU3F2, LANCL3, GOLGA6L2, GCKR, OSER1, ZNF750, SSX2B, NLRP14, ST3GAL1, CA5A, CCDC6, HAO2,
ANKS4B, ATP10B, FAM186A, GRM4, SIX2, KLHL25, ARHGEF7, TMEM31, DES, OCSTAMP, ACSM5, SPATA9, HERPUD1, AFG1L, H3-7, SPINK14, KY, KCNT1, DUSP8, F2RL2, ANKRD7, RNF113B, PRDM1, LGALS14, SPAG6,
NAA25, SI, SSTR1, CD163, ZC3H11B, ARGFX, PLPP4, ASCL4, GSTT2B, GPR22, IP6K3, TNFRSF6B, FRG2C, S100A1, SPAG4, USP28, CPLX1, ITGAM, DDX53, FIBIN, CEACAM1, RNF112, PRKCH, FBXO40, APOF,
SCIN, KCNS2, HIGD1C, TTLL2, GNGT2, XCL2, ALX1, PRRT1B, COPZ2, SLC26A3, RBBP8, CYP46A1, SFSWAP, HPSE, NFE2, SLC28A2, MAN2A2, ADAT3, RASSF10, SLC7A6, CARD9, MARCOL, MRPL38, TAL1, PCDHA6,
CTSO, KLK12, LOC114841035, KRT222, CEP164, PGR, SRP68, KAT7, BTNL8, KCNMB1, CTNNA1, EMCN, TMPRSS6, PCDHGA5, TESPA1, LRRN4CL, MS4A12, R3HDML, RAB36, C1QTNF8, SLC10A2, ZNF98, TRPV2, HAPLN1, CTSB,
EXOC1L, KIF12, SPEM1, BRDT, PSEN1, MZB1, SLC2A5, ZP2, FRY, PCDHA7, INCA1, KCNIP3, EBLN1, IL9R, CPB1, KCNK3, ZBED6, SOWAHB, TBX1, SPI1, FAM228A, BEST3, C1orf146, CNOT10, CES5A,
FBXO31, RNF17, CHST5, FAM3D, LRRC63, SLC26A4, LITAFD, SYBU, SPINK7, SDK1, GLE1, GABRB1, LIPT2, TMEM151A, LPP, LTA, P2RX4, APBA1, ZFP92, GRP, ANXA8, DPH1, GDPGP1, GDF9, PADI3,
FASLG, TTLL7, LGALS7B, GLIS2, C2orf78, INHA, ZNF347, PRSS41, CYP19A1, C17orf114, MIOS, TANC2, S100B, SLC26A9, ANKRD34A, PCDHGB5, SERPINI2, TSKS, HCST, KANSL2, ACAD8, TEX53, HBS1L, CPN2, RASD1,
ORM1, NAT16, ADAMTSL2, BATF, PTTG1IP, P2RY13, TM4SF19, C3orf80, BCAS4, NRAS, HPX, DNAJC9, CLIP3, MAPK9, RUFY4, IL33, NPIPA8, PDIA2, RHOG, TRPM2, PDHX, EDNRB, DMTN, PLEKHG7, SLC24A4,
GDF10, SEMA3G, GAD1, SERTM1, BARX2, C10orf67, OAS3, VSTM2A, MUC1, ATOSB, NOX3, SSTR5, NPPC, TLCD2, CDC123, AHNAK2, GLOD5, FAM8A1, UCN, BOLA2, MYO3A, THSD1, STEAP3, GMNC, CXCL16,
MRGBP, PHOX2A, VN1R1, TCAP, BCO1, ZCCHC7, CHD3, STRA8, SFTPD, XAGE1B, INSYN2B, LRRC46, URGCP, BET1L
